Genes Up-Regulated By HSP90 Inhibitor In Quadriceps Of WT Mice GSE95602
Homo sapiens, Enrichr library HDSigDB Human 2021

Study: GSE95602
Set type: gene signatures collected for Huntington's disease research
Resource: https://www.hdinhd.org/

Genes (105):
ADGRA2, AHSA1, AHSA2P, ALDH3A2, ANKRD34A, ARHGAP28, ATAD2, BAG3, BPIFA2, CACYBP, CCDC117, CCT3, CCT6A, CCT7, CD300C, CDCP1, CHORDC1, CHRM4, CNPY4, CTR9, CYBC1, DEDD2, DENND5B, DGKK, DLG2,
DLK2, DLL1, DNAJA1, DNAJB1, DNAJB4, FHOD1, FKBP4, FUBP1, GAS1, GBP1, GBP2, GBP3, GPRASP1, GSC, GULOP, HEATR5A, HERC4, HMOX1, HSP90AA1, HSP90AA4P, HSP90AB1, HSP90AB3P, HSPA1A, HSPA1B, HSPA1L,
HSPA4L, HSPB1, HSPD1, HSPE1, HSPH1, IL5, ITGB2, JMJD6, KLHDC9, LIN7B, LRAT, MBOAT7, MEST, MGAT5B, MRPS6, MYO1D, NLE1, NPAS3, NPPC, NRK, P4HA1, PARP9, PHLDA1, PHLDA2, PLEKHF2,
PLEKHO2, PLOD1, PTBP1, PTGES3, SCAMP3, SERPINH1, SHF, SIGLEC10, SIGLEC11, SIGLEC16, SLC29A3, SLC5A3, SPHK2, ST13, ST13P4, ST13P5, STIP1, SWT1, TBXT, TMED8, TMEM33, TRIB1, UBQLN1, UMPS, UNC45B,
ZBED3, ZFAND2A, ZFP90, ZNF846, ZNFX1
